Silodosin_Hs 766T
Homo sapiens, Harmonizome dataset Tahoe Therapeutics Tahoe 100M Perturbation Atlas

Silodosin perturbation in Hs 766T cell line (Tahoe Therapeutics)

Set type: drug perturbation
Association: gene-drug perturbation associations by differential expression of gene following drug perturbation
Measurement: gene expression by RNA-seq

Increased expression (100):
- HSD17B2 (hydroxysteroid 17-beta dehydrogenase 2)
- SULF1 (sulfatase 1)
- DOCK5 (dedicator of cytokinesis 5)
- IL1RAPL1 (interleukin 1 receptor accessory protein like 1)
- PRELID2 (PRELI domain containing 2)
- RIN2 (Ras and Rab interactor 2)
- CEMIP (cell migration inducing hyaluronidase 1)
- ETS1 (ETS proto-oncogene 1, transcription factor)
- NRG1 (neuregulin 1)
- NRIP1 (nuclear receptor interacting protein 1)
- MBNL1 (muscleblind like splicing regulator 1)
- ITGA2 (integrin subunit alpha 2)
- MACF1 (microtubule actin crosslinking factor 1)
- ST3GAL6 (ST3 beta-galactoside alpha-2,3-sialyltransferase 6)
- NEK7 (NIMA related kinase 7)
- EFNA5 (ephrin A5)
- CAPRIN2 (caprin family member 2)
- MTSS1 (MTSS I-BAR domain containing 1)
- MSN (moesin)
- HIVEP3 (HIVEP zinc finger 3)
- SMAD3 (SMAD family member 3)
- PPFIBP1 (PPFIB scaffold protein 1)
- DPYD (dihydropyrimidine dehydrogenase)
- ZEB1 (zinc finger E-box binding homeobox 1)
- DCBLD2 (discoidin, CUB and LCCL domain containing 2)
- ADAM10 (ADAM metallopeptidase domain 10)
- DOCK9 (dedicator of cytokinesis 9)
- TBC1D5 (TBC1 domain family member 5)
- BLCAP (BLCAP apoptosis inducing factor)
- MYO10 (myosin X)
- ASPH (aspartate beta-hydroxylase)
- AOPEP (aminopeptidase O (putative))
- BCL2L1 (BCL2 like 1)
- SBF2 (SET binding factor 2)
- AMOTL1 (angiomotin like 1)
- DDX60L (DExD/H-box 60 like)
- LNPEP (leucyl and cystinyl aminopeptidase)
- FN1 (fibronectin 1)
- SLTM (SAFB like transcription modulator)
- PRKCH (protein kinase C eta)
- EXOC4 (exocyst complex component 4)
- PTPN13 (protein tyrosine phosphatase non-receptor type 13)
- CUL4B (cullin 4B)
- RAI14 (retinoic acid induced 14)
- FNIP1 (folliculin interacting protein 1)
- SMYD3 (SET and MYND domain containing 3)
- IVNS1ABP (influenza virus NS1A binding protein)
- ITGBL1 (integrin subunit beta like 1)
- DOCK4 (dedicator of cytokinesis 4)
- ATXN1 (ataxin 1)
- VPS13B (vacuolar protein sorting 13 homolog B)
- MAML2 (mastermind like transcriptional coactivator 2)
- DOK5 (docking protein 5)
- USP9X (ubiquitin specific peptidase 9 X-linked)
- THSD4 (thrombospondin type 1 domain containing 4)
- KIAA1217 (KIAA1217)
- YEATS2 (YEATS domain containing 2)
- UACA (uveal autoantigen with coiled-coil domains and ankyrin repeats)
- LRRC8C (leucine rich repeat containing 8 VRAC subunit C)
- COG6 (component of oligomeric golgi complex 6)
- CRIM1 (cysteine rich transmembrane BMP regulator 1)
- ADAMTS16 (ADAM metallopeptidase with thrombospondin type 1 motif 16)
- JAG1 (jagged canonical Notch ligand 1)
- DDAH1 (dimethylarginine dimethylaminohydrolase 1)
- MYH9 (myosin heavy chain 9)
- RERE (arginine-glutamic acid dipeptide repeats)
- ZFC3H1 (zinc finger C3H1-type containing)
- EML6 (EMAP like 6)
- ARHGAP29 (Rho GTPase activating protein 29)
- WDR26 (WD repeat domain 26)
- KLF7 (KLF transcription factor 7)
- ADGRL2 (adhesion G protein-coupled receptor L2)
- AFAP1 (actin filament associated protein 1)
- FAR1 (fatty acyl-CoA reductase 1)
- CARD16 (caspase recruitment domain family member 16)
- EXOC6B (exocyst complex component 6B)
- SFPQ (splicing factor proline and glutamine rich)
- FOXO1 (forkhead box O1)
- DCUN1D3 (defective in cullin neddylation 1 domain containing 3)
- NAB1 (NGFI-A binding protein 1)
- EHBP1 (EH domain binding protein 1)
- PARP4 (poly(ADP-ribose) polymerase family member 4)
- EHF (ETS homologous factor)
- CD47 (CD47 molecule)
- BMAL2 (basic helix-loop-helix ARNT like 2)
- FOXP1 (forkhead box P1)
- SDCCAG8 (SHH signaling and ciliogenesis regulator SDCCAG8)
- OSBPL3 (oxysterol binding protein like 3)
- TMF1 (TATA element modulatory factor 1)
- RAD51B (RAD51 paralog B)
- SSBP2 (single stranded DNA binding protein 2)
- ASCC3 (activating signal cointegrator 1 complex subunit 3)
- ARID1A (AT-rich interaction domain 1A)
- NBAS (NBAS subunit of NRZ tethering complex)
- IMMP2L (inner mitochondrial membrane peptidase subunit 2)
- CD46 (CD46 molecule)
- CDC42BPA (CDC42 binding protein kinase alpha)
- N4BP2L2 (NEDD4 binding protein 2 like 2)
- ST6GALNAC3 (ST6 N-acetylgalactosaminide alpha-2,6-sialyltransferase 3)
- FRMD4A (FERM domain containing 4A)

Decreased expression (100):
- TIMP3 (TIMP metallopeptidase inhibitor 3)
- GAPDH (glyceraldehyde-3-phosphate dehydrogenase)
- NDRG1 (N-myc downstream regulated 1)
- B2M (beta-2-microglobulin)
- CD55 (CD55 molecule (Cromer blood group))
- MT2A (metallothionein 2A)
- TMSB10 (thymosin beta 10)
- PTMA (prothymosin alpha)
- TPT1 (tumor protein, translationally-controlled 1)
- RPS6 (ribosomal protein S6)
- S100A10 (S100 calcium binding protein A10)
- RPS8 (ribosomal protein S8)
- RPLP2 (ribosomal protein lateral stalk subunit P2)
- RPS21 (ribosomal protein S21)
- IFITM3 (interferon induced transmembrane protein 3)
- RPS13 (ribosomal protein S13)
- GNAS (GNAS complex locus)
- RPLP1 (ribosomal protein lateral stalk subunit P1)
- RPS19 (ribosomal protein S19)
- LMNA (lamin A/C)
- STC1 (stanniocalcin 1)
- RPL11 (ribosomal protein L11)
- HLA-B (major histocompatibility complex, class I, B)
- TMSB4X (thymosin beta 4 X-linked)
- RPS3 (ribosomal protein S3)
- FTL (ferritin light chain)
- IGF2 (insulin like growth factor 2)
- ANXA1 (annexin A1)
- ENO1 (enolase 1)
- LDHA (lactate dehydrogenase A)
- RPS25 (ribosomal protein S25)
- RPL37 (ribosomal protein L37)
- RPL8 (ribosomal protein L8)
- RPL35A (ribosomal protein L35a)
- RPL12 (ribosomal protein L12)
- MARCKS (myristoylated alanine rich protein kinase C substrate)
- S100A9 (S100 calcium binding protein A9)
- PGK1 (phosphoglycerate kinase 1)
- IFITM1 (interferon induced transmembrane protein 1)
- CLU (clusterin)
- RPS12 (ribosomal protein S12)
- RPL34 (ribosomal protein L34)
- RPL23 (ribosomal protein L23)
- S100A11 (S100 calcium binding protein A11)
- PPDPF (pancreatic progenitor cell differentiation and proliferation factor)
- KRT17 (keratin 17)
- S100A6 (S100 calcium binding protein A6)
- RPL19 (ribosomal protein L19)
- ERC2 (ELKS/RAB6-interacting/CAST family member 2)
- RPL37A (ribosomal protein L37a)
- SH3BGRL3 (SH3 domain binding glutamate rich protein like 3)
- ANXA2 (annexin A2)
- YWHAB (tyrosine 3-monooxygenase/tryptophan 5-monooxygenase activation protein beta)
- HSP90B1 (heat shock protein 90 beta family member 1)
- S100A2 (S100 calcium binding protein A2)
- ALCAM (activated leukocyte cell adhesion molecule)
- EIF1 (eukaryotic translation initiation factor 1)
- WASF2 (WASP family member 2)
- SQSTM1 (sequestosome 1)
- CD44 (CD44 molecule (IN blood group))
- SQLE (squalene epoxidase)
- RPL36 (ribosomal protein L36)
- HSPA5 (heat shock protein family A (Hsp70) member 5)
- MT1X (metallothionein 1X)
- RPS27A (ribosomal protein S27a)
- PSMA7 (proteasome 20S subunit alpha 7)
- SCD (stearoyl-CoA desaturase)
- POTEF (POTE ankyrin domain family member F)
- EIF2S2 (eukaryotic translation initiation factor 2 subunit beta)
- H1-0 (H1.0 linker histone)
- RPL5 (ribosomal protein L5)
- RPL27A (ribosomal protein L27a)
- RPS24 (ribosomal protein S24)
- LOC112694756 (uncharaterized LOC112694756)
- PKM (pyruvate kinase M1/2)
- RPL31 (ribosomal protein L31)
- RPL7A (ribosomal protein L7a)
- RPS27 (ribosomal protein S27)
- IFI6 (interferon alpha inducible protein 6)
- RPS16 (ribosomal protein S16)
- CSTB (cystatin B)
- RPS14 (ribosomal protein S14)
- ATP1B1 (ATPase Na+/K+ transporting subunit beta 1)
- RPS29 (ribosomal protein S29)
- FTH1 (ferritin heavy chain 1)
- NAP1L1 (nucleosome assembly protein 1 like 1)
- LRRFIP1 (LRR binding FLII interacting protein 1)
- NUCKS1 (nuclear casein kinase and cyclin dependent kinase substrate 1)
- ERO1A (endoplasmic reticulum oxidoreductase 1 alpha)
- ARL6IP1 (ARL6 interacting reticulophagy regulator 1)
- ZC3HAV1 (zinc finger CCCH-type containing, antiviral 1)
- RPS23 (ribosomal protein S23)
- CAV1 (caveolin 1)
- PFN1 (profilin 1)
- IFI27 (interferon alpha inducible protein 27)
- RPL28 (ribosomal protein L28)
- RPL32 (ribosomal protein L32)
- RPS11 (ribosomal protein S11)
- RACK1 (receptor for activated C kinase 1)
- HLA-A (major histocompatibility complex, class I, A)
